Organism: Homo sapiens
Source: Harmonizome dataset CMAP Signatures of Differentially Expressed Genes for Small Molecules
Set type: small molecule perturbation
Association: gene-small molecule associations by differential expression of gene following small molecule perturbation
Measurement: gene expression by microarray

Increased expression (100):
ABAT, ABCG1, ABTB2, ACSBG1, ADRB2, AGTR1, ANGPTL4, AQP3, ARG2, ASMTL, ATP8A1, BAIAP2, BAMBI, BICDL1, BMAL1, CA2, CADM1, CCN1, CCN2, CCNA1, CDKN1A, CFAP69, CITED1, CLDN8, CORO1A,
CPM, CRISPLD2, CTH, CYP46A1, DENND3, DLX2, DNAJB1, DNMT3B, DUSP1, DUSP10, EFNB2, EGR2, EIF5A2, EXT1, FABP4, FOS, GFPT2, GLS, GMCL1, GMPR, GRK5, HOXA1, IL11, IL1RAP, INSIG1,
IRF6, KCNJ2, KIF5C, LINC00312, LMCD1, MMP1, MYBL1, NEAT1, NEU1, NPC1, OASL, PCDH9, PDE4DIP, PLLP, PLPPR4, PLXNA3, PRKAR2B, PROX1, PTGS2, PTPN1, RAB11FIP1, RAI2, RETREG1, RGL1, RGS4,
RMC1, RND1, RUNDC3A, RUNDC3B, SELENOP, SERPINI1, SH3GL3, SLC17A7, SLC30A1, SORBS1, ST3GAL5, STC1, STK17B, STOM, STOML1, SYNE3, SYT1, SYT11, TFEC, TRAFD1, TTLL3, TUBB2B, TUFT1, VWA5A, ZMIZ2

Decreased expression (100):
ACTMAP, ADNP, ARSJ, BCAR3, CASD1, CBR3, CCNO, CDC7, CHKB, COIL, CTCF, CTDSP1, CUL1, CYREN, DUSP4, FJX1, FOSL1, FOXA1, FST, GABPA, GABPB1, GBX2, GMEB1, GPR39, GRPR,
GTF2IRD1, HAS2, HMGA2, HOXC13, IFI44L, IFIT2, INHBB, ITPKB, KAT6B, KBTBD4, KEAP1, KRT15, LIF, LPAR1, LRRC41, LUC7L2, MAP3K20, MEPCE, MMACHC, MPP3, MSL1, MTA2, NDC80, NFIC, NFKB1,
NME6, NRIP1, OTUB2, PAGR1, PALMD, PCOLCE, PLAU, PLPP3, POGK, PRICKLE3, PXDC1, RAD51D, RIN2, RPRD2, SARS2, SCAF8, SERPINH1, SETD1B, SLC12A8, SLC37A1, SLITRK5, SMAGP, SNHG20, SPHK1, SRSF4,
TGFB1I1, TRIB3, TRIM5, TRIM8, TUBGCP3, UBTF, USP21, VEGFC, WDR25, XBP1, YJU2, YY2, ZBED1, ZC3H4, ZFP69B, ZNF165, ZNF239, ZNF248, ZNF33B, ZNF532, ZNF668, ZNF675, ZNF692, ZNF787, ZZZ3

Gene list: trichostatin A-4458
